Organism: Homo sapiens
Source: Harmonizome dataset Sci-Plex Drug Perturbation Signatures
Set type: drug perturbation
Association: gene-drug perturbation associations by differential expression of gene following drug perturbation
Measurement: gene expression by RNA-seq

Increased expression (500):
MBNL1, STXBP5, PLCL1, MUSK, CPED1, EXOC4, PRKCB, FNDC3B, ADGRV1, ZEB2, SUPT3H, RORA, STAT3, RTN4, RHOBTB3, CNST, HBG1, TLN1, RPS8, RPL37A, P2RX1, RPL13A, ST6GAL1, CALR, PRR14L,
RPS2, BCL2L1, HMGA1, HLA-E, R3HDM1, ARID1A, PRKDC, CAPN1, SH2B3, CCDC91, ABHD2, PSMA1, UQCRH, RPL14, PRKRIP1, WDR70, ATM, STIM1, PHKB, HBG2, RPLP2, PPP1R9B, NUDT3, LDLR, FTL,
P4HB, CCNY, VPS72, RSRP1, SCD, ANKRD17, RPLP0, MAP3K20, BIRC6, GAPDH, CDK6, CHD1, HERC1, PRAME, FAM13A, EEA1, TBC1D5, SMC6, RBM28, EP300, EEF2, RAD21, TAF2, CUL5, SUCLG2,
NCAPD2, PTH2R, PRPF40A, AVL9, CLCN3, PIK3CB, ENOSF1, IKZF1, PPP2R5C, EPRS1, TNRC6B, LIMS1, PPP1R12B, TOP2B, MAP4K3, KIAA0586, BCAS3, RAB3GAP2, STAT5B, ESRRB, VWA8, TCERG1, ARID4B, RPL7L1, BCL2L13,
CASS4, IGF2BP1, GLO1, BTBD7, LYN, TJP1, SLC10A7, ALS2, SMURF2, LARP1, POM121, RTF2, GSTO1, RCOR1, ARHGAP18, NUP62, MCAM, CAB39, COX5B, CMBL, ELP4, ESYT1, DMD, NFATC2IP, OGA,
WDPCP, LNPEP, TAPBP, CDK19, GFOD1, FYB1, GLS2, PIEZO1, DENND4A, PDLIM5, MTFR1, RRBP1, KDM4C, RPS23, HNRNPF, FNBP1, YWHAB, SCAND3, RPS14, CHCHD3, CAPRIN1, ATP2B4, CNOT6L, MTHFR, SRGN,
HOMER2, TMEM59, ACTN4, SLCO2B1, CMC4, ZNF367, GSE1, LASP1, RRM1, TPR, RSF1, GMPR, MBNL2, DOCK8, TGFB1, EPC1, PHIP, GOLIM4, PKP4, UBR3, VAMP2, SMIM7, USP3, DNAJC1, SEC62,
CTNNA1, ZBTB20, ABI1, HMBOX1, RPS6, SSR3, BRD4, RAB27A, BLVRB, PCM1, SMYD3, FTH1, VWDE, XKR3, ITGA2B, XRRA1, NPEPPS, RPS24, SFXN1, HPCAL1, THOC2, VIM, ASPH, CALU, RABEP1,
RAPGEF5, ATP5F1B, ARFGEF1, RPL32, CTTN, ELK4, PIP4K2A, ITPR1, DDX6, STK4, MIDEAS, BICD1, CLIC1, DCAKD, GNB1, RINT1, ATP5MC2, LEPROT, TAOK3, RPL15, SYCP2L, VTA1, MDM4, XPO6, ADGRB3,
RPRD2, COLGALT2, BABAM2, CCT4, SMARCAD1, PABPC1, GATAD2B, GRB10, SNAP29, ARL8B, MARF1, ADGRL1, GDI2, ATP11B, ZFP64, SLC38A10, UBC, EIF2S3, GAB2, SAE1, DIP2B, EMSY, PCCA, FBXW11, PDS5B,
COX8A, DOK7, NALF1, MBTD1, CCAR1, MCU, SERINC1, VAPA, ARHGAP6, DAPK1, DNAAF9, XRN1, TMEM33, SLC38A2, RAB10, MAST4, SLC25A1, CKAP5, SMARCC2, ETNK1, SAMD4A, PPFIA1, YIPF4, PIKFYVE, GRB2,
RPL28, SETDB1, SPIRE1, C6orf89, MECP2, MBOAT1, PKN1, POTEF, CATSPERB, PAK1IP1, CSPP1, GATD1, RGS20, DHX36, NGLY1, CEP63, ATP5MC3, SRBD1, UBE2H, CLTCL1, BTNL9, RPS21, CCT8, SPPL2A, ANKRD12,
TCF7L2, ANKRD26, RAD51B, INTS4, SMARCC1, FAU, SQLE, THADA, STAU2, RAB22A, PPP6R3, TLE5, UBE2Q2, AKT2, CARHSP1, H1-2, TMEM260, EGFL7, TBC1D4, ZKSCAN1, SEC24A, BDP1, TUBA1B, IPO5, RARS1,
SFTPA2, EDF1, VPS33B, PPIB, ZZZ3, CBX1, QPRT, MYO16, RANGAP1, PTPN1, SQSTM1, SLTM, SMC4, SUFU, DYRK1A, SKA2, EIF3D, FANCA, RPRD1B, IRAK2, SLC35B4, HLCS, SNRPD3, IER3, PTGES2,
CRTAC1, LMAN2, ITGA5, KLHL24, FGGY, MOGAT1, PLCB1, NAP1L1, ATP6V0B, FNBP4, MINDY2, PRNP, SELENOI, ZNF273, BBS4, KHDC4, TNFAIP8, SETX, CNTN5, THSD4, PDIA3, ASXL2, RPL18, PPP1R14B, VPS41,
POLK, NVL, ANTXR2, CREB5, GPC5, MYO18B, DIS3L2, MECR, YIPF5, MYEOV, LCLAT1, DNM2, DDX56, HBE1, SIPA1L1, AFDN, CCDC124, ZNF175, PHF3, LONP1, ARFGEF2, SORCS1, HERC4, SPTLC2, UBA52,
THAP12, KIAA1958, ELAVL1, TTC7B, ACD, RACK1, TIMCC, LETMD1, DECR1, BRWD3, CREB3L1, TMCO1, H2AZ1, MACF1, DTNBP1, AP1S2, SEC24D, PTK2B, ZNF41, ACTG1, CACUL1, GOLGA4, GNAI3, NCAPG, SLC6A8,
ST6GALNAC1, SCAF8, OSTC, EIF3A, TMEM164, CLEC16A, DIAPH3, PTPRA, PTPN7, STRIP2, MED4, CAVIN2, ANKRD36C, EIF5B, UBB, ENSA, SNX29, PAFAH1B1, TMEM131, FGF13, CD47, SLC25A37, XBP1, GAN, MCM7,
PLA2G12A, SRSF11, ACSL1, TMEM68, ARID3A, PGPEP1, RPS5, CUL4A, INTS9, MARK2, CTSD, CSNK2A2, MXD1, ALG3, POLR3H, RNF138, COX4I1, C3orf62, RPS17, LMLN, COG8, TAGLN2, CDC14A, TPX2, CYB5B,
EPS15, RPL4, TUSC3, ACVR2B, OAZ1, COPA, ARL6IP5, CHST2, LMBR1L, G3BP1, TSC22D4, GALNTL6, STYXL1, SIK2, LPIN2, ACOT9, MMADHC, INTS2, NEMF, SMARCAL1, PIGL, BAG1, ZNF43, OSBPL5, DNA2

Decreased expression (500):
FAF1, USP32, IGF2BP3, MAML2, ARL15, EPB41, CHST11, HECTD4, PTK2, RAB11FIP1, UBE3C, KMT2C, FDPS, RELN, SCFD2, HP1BP3, ANKRD11, RBM15, NR6A1, KRT8, LARP1B, UBR2, JARID2, PHACTR4, TUBB,
TIMP1, CEP350, TASOR2, UBE2D2, GALNT2, TAOK1, PRRC2C, HSP90B1, CALN1, SOX6, STK24, SETD5, NMU, SSBP2, SLC25A17, CENPP, CENPF, GABRG3, DENND1A, HSP90AA1, PPP2R2A, CTBP2, USP48, RNF217, USP15,
BACH2, TNRC18, IPO7, TET3, FN1, AGO3, MYO1D, UBR4, TFCP2, IMMP2L, PLD3, UBE2L3, PKN2, DOCK9, CLTC, MKI67, AHNAK, LYRM4, KIF14, NAA15, NSD1, WRN, CHD8, IPO9, SSH2,
CD2AP, EML4, ELF2, XPR1, TMCC1, UBAP2, HNRNPU, STAU1, SLC25A13, RSRC1, SLC39A11, ANK1, FRRS1, AFF1, NMT1, MICAL3, TRIM44, MSI2, LRP12, TNPO2, TEAD1, CUX1, ZFPM2, AGPS, UBR5,
ELOVL6, FLNA, MED12, KMT2E, EZH2, TMPO, FAM222B, AHI1, MTHFD1L, ACSS2, MAN1A1, SRPK2, STAG2, ATP2A2, SLC20A2, CLIP1, AGFG1, TXNRD1, ZNF804A, SRRM2, COMT, ZFC3H1, PICALM, TAF12, ATF7IP2,
SETD2, MAP2K1, PITPNA, NCOA3, NPRL3, FAM171A1, KRIT1, NSD2, GOLPH3, FLOT2, CDC27, NF1, ABL1, KCTD20, CLASP1, WASF2, RPS6KC1, KIF2C, MYH9, CYP20A1, SLC1A5, UBE3D, FAM117A, WDR26, RPS19,
PUS7, ADGRE2, INPP4A, LBR, PELI1, ZNF644, CSTPP1, SMC1A, FLVCR1, POM121C, PACS1, RBBP8, TRIM24, FOXK2, AMBRA1, COG5, PACSIN2, H2BC8, GNGT1, HNRNPUL1, BZW2, PTPN12, CDK13, KIF20B, NFAT5,
DCHS2, PHC3, SRRM1, VMP1, EIF3J, KRT19, GLUL, UTP20, SMC3, HDAC1, MPHOSPH9, SCAI, ST8SIA6, CFH, SPRED1, RAP1B, HMGCR, YY1AP1, RBBP4, ANO10, SAMSN1, ENO1, FAR1, CCSER2, PAICS,
SMG6, NUP214, MICU1, CBFA2T2, KNL1, AKAP11, ADD3, SCAF4, NQO2, SLC2A13, PPP2R5A, TRIM27, PCDH9, MSH2, SPPL3, ZNF83, NFYC, OSBPL9, DCAF10, PLBD2, COMMD10, IFT88, MYLIP, PDE8A, AGO1,
RASSF3, COA1, UBE3A, MDN1, SUMF1, ANLN, DSTYK, IMMP1L, SLC22A23, SGO1, AK1, NSMCE2, PNPLA8, RPLP1, TUT7, SOX5, NRF1, LRRC41, GSTP1, MED13L, CCT5, FDFT1, RPRD1A, SLC35F5, C1orf159,
NPAT, ZNF124, SLC30A7, TANGO6, MON2, PRPF6, TAF15, XRCC4, UBE4B, PHF20, EIF4G1, RERE, BPTF, GPHN, TMEM245, CUL3, ATXN2, CMTM4, BCAT1, BBX, CDC123, ZNF430, TYW1, XRCC5, ARMH3,
UBE2N, HSPA5, PTTG1IP, DOCK11, KANSL1, METAP1, RANBP9, KEL, ECE1, DNAJC2, PPP2R5E, AGPAT3, SFXN5, SDHC, RNF157, MTDH, UCHL5, VCL, RPL23A, PRKX, PDPK1, USP8, NOL9, H2AZ2, ANXA1,
UBP1, MFSD11, SEMA3A, SMAD3, MORF4L2, APTX, EXT1, RPL8, ASPM, BRI3BP, CCDC88A, SNRK, ACLY, RBBP6, RHOA, UBA6, UTP4, RNF216, TGFBR1, BMP2K, AGAP3, PFKFB3, PAXBP1, ABL2, IKZF4,
TSLIG1, LMBR1, ZCCHC17, RNF19A, SREBF1, PRKAA1, HIPK2, SYMPK, CDC16, IREB2, GART, TOP2A, ORAI2, MEIOB, CEP85, IMPDH1, TANK, NOC2L, MAST2, MYO3B, NIPBL, SMG7, VAPB, SS18, SLC6A4,
NCAPG2, NBAS, MDC1, ATAD5, CRKL, ZDHHC20, EYA3, TMEM131L, PCNT, SINHCAF, DHX8, MAGI3, LDHA, ROCK2, LIN9, CRK, B4GALT1, DNMT3B, DLGAP3, KMT5B, NUP155, HYCC2, RNASE3, NAA50, CDH12,
KRTAP11-1, RUFY2, PDE3B, DNPEP, PRKCSH, STIP1, RHAG, TEC, NUDCD1, HMMR, RHCE, POLE2, PRKCA, CLCN7, TIPRL, MAP3K14, DCTN2, EIF4G2, PPM1G, HIVEP1, NUP43, KIFC1, ITGAV, RASA2, ATP1B3,
GYS1, DNAH14, RDX, BMAL2, CEP57, KCNJ14, RNF24, HDAC2, ST13, COX19, TMBIM6, PITX1, RNF115, DGCR2, ARPP19, MED27, WNT5B, ARB2A, CUL1, HAT1, NUDC, NR3C1, OSBPL3, COMMD1, ZNF148,
CDC25C, MAN1A2, PKM, DDI2, TYK2, CCT3, CSMD1, HECTD1, MEPCE, TTC17, GTF3C2, OXSR1, SLC16A1, KAT6A, NHP2, FAM193A, TM9SF3, NUBP2, BUB1B, WSB1, RANBP3, PHGDH, NDUFAF2, TRIM33, BUB1,
RBM26, DDX10, DIP2A, MTG2, FANCI, GFOD2, EPB41L2, POLA2, STX5, PRPSAP2, OSBP, BST2, SMC5, FOXP1, AFG3L2, LYPLAL1, LRRC69, CDK4, DHX30, HELQ, NARS2, DNAJB6, IFRD1, PPME1, VGLL4,
CARS1, CCSAP, RBPJ, RRP1B, ACAP3, KNTC1, RAB12, LTN1, GPR137, TRPM7, ANO6, FARSA, LIMD1, POLH, SP3, TRNAU1AP, SLC44A5, MEF2C, PDSS2, PPP1R8, C11orf58, SFPQ, TLK1, DHX37, PLAGL1

Gene list: K562_Obatoclax Mesylate_1µM_24h
Obatoclax Mesylate 1µM perturbation in K562 cell line at 24h timepoint (Sci-Plex)
